Organism: Homo sapiens
Source: BioGRID ORCS
Library: Brunello (human) (CRISPRn, knockout, Cas9)
Format: Pool, positive selection
Genes scored: 19112
Analysis: MaGeCK
Hit criterion: Score.2 (FDR) < 0.05
Study: Biering SB (2022), PMID 35879412

Hits (60):
- ACE2 (angiotensin converting enzyme 2): MAGeCK pos score 1.83e-28
- AP1G1 (adaptor related protein complex 1 subunit gamma 1): MAGeCK pos score 6.1e-28
- CHUK (component of inhibitor of nuclear factor kappa B kinase complex): MAGeCK pos score 2.51e-19
- TMPRSS2 (transmembrane serine protease 2): MAGeCK pos score 8.23e-16
- ROCK1 (Rho associated coiled-coil containing protein kinase 1): MAGeCK pos score 1.21e-12
- KMT2C (lysine methyltransferase 2C): MAGeCK pos score 6.04e-12
- AP1M2 (adaptor related protein complex 1 subunit mu 2): MAGeCK pos score 9.86e-12
- AP1B1 (adaptor related protein complex 1 subunit beta 1): MAGeCK pos score 9.43e-11
- IRF6 (interferon regulatory factor 6): MAGeCK pos score 2.57e-10
- RIPK4 (receptor interacting serine/threonine kinase 4): MAGeCK pos score 2.5e-09
- CDH1 (cadherin 1): MAGeCK pos score 2.65e-09
- RREB1 (ras responsive element binding protein 1): MAGeCK pos score 6.71e-09
- DSG4 (desmoglein 4): MAGeCK pos score 1.36e-08
- STK26 (serine/threonine kinase 26): MAGeCK pos score 2.42e-08
- PTEN (phosphatase and tensin homolog): MAGeCK pos score 3.47e-08
- DYRK1A (dual specificity tyrosine phosphorylation regulated kinase 1A): MAGeCK pos score 1.15e-07
- KDF1 (keratinocyte differentiation factor 1): MAGeCK pos score 1.33e-07
- LINC02915 (long independently transcribed non-coding RNA 2915): MAGeCK pos score 1.47e-07
- TAOK2 (TAO kinase 2): MAGeCK pos score 3.2e-07
- ST14 (ST14 transmembrane serine protease matriptase): MAGeCK pos score 4.23e-07
- PAWR (pro-apoptotic WT1 regulator): MAGeCK pos score 7e-07
- CENPB (centromere protein B): MAGeCK pos score 7.37e-07
- ATP8B1 (ATPase phospholipid transporting 8B1): MAGeCK pos score 8.28e-07
- IFNAR1 (interferon alpha and beta receptor subunit 1): MAGeCK pos score 8.3e-07
- PRAG1 (PEAK1 related, kinase-activating pseudokinase 1): MAGeCK pos score 1.07e-06
- ARIH2 (ariadne RBR E3 ubiquitin protein ligase 2): MAGeCK pos score 1.12e-06
- SAV1 (salvador family WW domain containing protein 1): MAGeCK pos score 1.24e-06
- TAOK1 (TAO kinase 1): MAGeCK pos score 1.33e-06
- HEATR5B (HEAT repeat containing 5B): MAGeCK pos score 1.54e-06
- TMOD3 (tropomodulin 3): MAGeCK pos score 1.56e-06
- CHD9 (chromodomain helicase DNA binding protein 9): MAGeCK pos score 1.65e-06
- STAT1 (signal transducer and activator of transcription 1): MAGeCK pos score 1.73e-06
- ELAVL2 (ELAV like RNA binding protein 2): MAGeCK pos score 2.16e-06
- ARID2 (AT-rich interaction domain 2): MAGeCK pos score 2.26e-06
- KIF13B (kinesin family member 13B): MAGeCK pos score 2.31e-06
- STAT2 (signal transducer and activator of transcription 2): MAGeCK pos score 2.32e-06
- IRF9 (interferon regulatory factor 9): MAGeCK pos score 2.54e-06
- KLF5 (KLF transcription factor 5): MAGeCK pos score 2.7e-06
- PATJ (PATJ crumbs cell polarity complex component): MAGeCK pos score 2.73e-06
- MCTS1 (MCTS1 re-initiation and release factor): MAGeCK pos score 2.77e-06
- NUPR1 (nuclear protein 1, transcriptional regulator): MAGeCK pos score 3.54e-06
- AAGAB (alpha and gamma adaptin binding protein): MAGeCK pos score 3.55e-06
- IFNAR2 (interferon alpha and beta receptor subunit 2): MAGeCK pos score 3.64e-06
- HNRNPA2B1 (heterogeneous nuclear ribonucleoprotein A2/B1): MAGeCK pos score 3.93e-06
- AKAP13 (A-kinase anchoring protein 13): MAGeCK pos score 3.94e-06
- RASA2 (RAS p21 protein activator 2): MAGeCK pos score 4.84e-06
- DGAT2 (diacylglycerol O-acyltransferase 2): MAGeCK pos score 4.87e-06
- SETDB1 (SET domain bifurcated histone lysine methyltransferase 1): MAGeCK pos score 6.49e-06
- SFMBT1 (Scm like with four mbt domains 1): MAGeCK pos score 7.58e-06
- UTY (ubiquitously transcribed tetratricopeptide repeat containing, Y-linked): MAGeCK pos score 7.9e-06
- XPNPEP1 (X-prolyl aminopeptidase 1): MAGeCK pos score 8.96e-06
- GNA13 (G protein subunit alpha 13): MAGeCK pos score 9.27e-06
- ING2 (inhibitor of growth family member 2): MAGeCK pos score 1.07e-05
- H2AP (H2A.P histone): MAGeCK pos score 1.16e-05
- OVOL2 (ovo like zinc finger 2): MAGeCK pos score 1.27e-05
- NCAM2 (neural cell adhesion molecule 2): MAGeCK pos score 1.36e-05
- KIAA1328 (KIAA1328): MAGeCK pos score 1.36e-05
- CEMIP2 (cell migration inducing hyaluronidase 2): MAGeCK pos score 1.44e-05
- ZBTB7B (zinc finger and BTB domain containing 7B): MAGeCK pos score 1.59e-05
- TPT1 (tumor protein, translationally-controlled 1): MAGeCK pos score 1.6e-05

Screen: Increased resistance to virus in Calu-3, Virus: SARS-CoV-2 (isolate USA-WA1/2020) 0.05 MOI
A genome-scale loss-of-function CRISPR screen was performed to identify proviral host factors modulating SARS-CoV-2 infection (LOF-enriched data set).
Cells: Calu-3 (Lung Adenocarcinoma Cell Line)
Setup: Virus Exposure, 4 Days, Virus: SARS-CoV-2 (isolate USA-WA1/2020) 0.05 MOI
Phenotype: response to virus
